AC-31-SL44_10uM
Homo sapiens, Harmonizome dataset NIBR DRUG-seq U2OS MoA Box Gene Expression Profiles

Dose=10uM, Melatonin, Apoptosis Inducers;NOS2 Expression Inhibitors;Free Radical Scavengers;TH Expression Enhancers;Antioxidants targeting MTNR1A, MTNR1B (Novartis, 896)

Link: https://pubchem.ncbi.nlm.nih.gov/compound/896
Set type: drug perturbation
Association: gene-drug perturbation associations by differential expression of gene following drug perturbation
Measurement: gene expression by RNA-seq

Increased expression (126):
- RPLP1 (ribosomal protein lateral stalk subunit P1)
- RPS21 (ribosomal protein S21)
- RPS15 (ribosomal protein S15)
- COX8A (cytochrome c oxidase subunit 8A)
- RPS29 (ribosomal protein S29)
- RPL18 (ribosomal protein L18)
- C19orf33 (chromosome 19 open reading frame 33)
- RPL36 (ribosomal protein L36)
- ZNHIT1 (zinc finger HIT-type containing 1)
- VPS28 (VPS28 subunit of ESCRT-I)
- COX6B1 (cytochrome c oxidase subunit 6B1)
- RPS19 (ribosomal protein S19)
- RPL18A (ribosomal protein L18a)
- RPL37A (ribosomal protein L37a)
- RPL35 (ribosomal protein L35)
- UQCR10 (ubiquinol-cytochrome c reductase, complex III subunit X)
- RPL37 (ribosomal protein L37)
- RPS3 (ribosomal protein S3)
- LAMTOR4 (late endosomal/lysosomal adaptor, MAPK and MTOR activator 4)
- UQCRQ (ubiquinol-cytochrome c reductase complex III subunit VII)
- TMSB10 (thymosin beta 10)
- UQCR11 (ubiquinol-cytochrome c reductase, complex III subunit XI)
- RPL34 (ribosomal protein L34)
- RPLP2 (ribosomal protein lateral stalk subunit P2)
- RPS17 (ribosomal protein S17)
- RPL38 (ribosomal protein L38)
- FES (FES proto-oncogene, tyrosine kinase)
- RPS10 (ribosomal protein S10)
- RPL28 (ribosomal protein L28)
- RPS16 (ribosomal protein S16)
- UBA52 (ubiquitin A-52 residue ribosomal protein fusion product 1)
- PHPT1 (phosphohistidine phosphatase 1)
- RPS5 (ribosomal protein S5)
- COX5B (cytochrome c oxidase subunit 5B)
- NDUFA3 (NADH:ubiquinone oxidoreductase subunit A3)
- RPL35A (ribosomal protein L35a)
- RPL27 (ribosomal protein L27)
- C12orf57 (chromosome 12 open reading frame 57)
- RPS27 (ribosomal protein S27)
- LSM7 (LSM7 homolog, U6 small nuclear RNA and mRNA degradation associated)
- ASL (argininosuccinate lyase)
- SF3B5 (splicing factor 3b subunit 5)
- UBB (ubiquitin B)
- POLR2L (RNA polymerase II, I and III subunit L)
- TMEM258 (transmembrane protein 258)
- RPL8 (ribosomal protein L8)
- FAU (FAU ubiquitin like and ribosomal protein S30 fusion)
- RPL39 (ribosomal protein L39)
- ROMO1 (reactive oxygen species modulator 1)
- RPS9 (ribosomal protein S9)
- CLIC1 (CLIC family member 1)
- ATP5MC1 (ATP synthase membrane subunit c locus 1)
- GAPDH (glyceraldehyde-3-phosphate dehydrogenase)
- A1BG (alpha-1-B glycoprotein)
- RPS18 (ribosomal protein S18)
- RPL27A (ribosomal protein L27a)
- S100A9 (S100 calcium binding protein A9)
- RPL31 (ribosomal protein L31)
- MRPL40 (mitochondrial ribosomal protein L40)
- HSD17B10 (hydroxysteroid 17-beta dehydrogenase 10)
- ELOB (elongin B)
- RPL41 (ribosomal protein L41)
- FAM50A (family with sequence similarity 50 member A)
- TMEM9 (transmembrane protein 9)
- RPL29 (ribosomal protein L29)
- CISD3 (CDGSH iron sulfur domain 3)
- CCNI (cyclin I)
- RPL13A (ribosomal protein L13a)
- ZNF90 (zinc finger protein 90)
- NUDC (nuclear distribution C, dynein complex regulator)
- NDUFA9 (NADH:ubiquinone oxidoreductase subunit A9)
- CENPX (centromere protein X)
- METRN (meteorin, glial cell differentiation regulator)
- COMMD4 (COMM domain containing 4)
- SNRPB (small nuclear ribonucleoprotein polypeptides B and B1)
- TMEM219 (transmembrane protein 219)
- SERF2 (small EDRK-rich factor 2)
- SSR4 (signal sequence receptor subunit 4)
- NAA38 (N-alpha-acetyltransferase 38, NatC auxiliary subunit)
- ATOX1 (antioxidant 1 copper chaperone)
- NDUFC2 (NADH:ubiquinone oxidoreductase subunit C2)
- TRMT112 (tRNA methyltransferase activator subunit 11-2)
- NDUFA11 (NADH:ubiquinone oxidoreductase subunit A11)
- GSTP1 (glutathione S-transferase pi 1)
- DTYMK (deoxythymidylate kinase)
- DDTL (D-dopachrome tautomerase like)
- GSDMD (gasdermin D)
- OST4 (oligosaccharyltransferase complex subunit 4, non-catalytic)
- ATP5MF (ATP synthase membrane subunit f)
- NDUFV1 (NADH:ubiquinone oxidoreductase core subunit V1)
- BLOC1S1 (biogenesis of lysosomal organelles complex 1 subunit 1)
- RSL24D1 (ribosomal L24 domain containing 1)
- CENPM (centromere protein M)
- LOC112694756 (uncharaterized LOC112694756)
- MYL12B (myosin light chain 12B)
- APOBEC3B (apolipoprotein B mRNA editing enzyme catalytic subunit 3B)
- HSPA1A (heat shock protein family A (Hsp70) member 1A)
- ATP5F1E (ATP synthase F1 subunit epsilon)
- SSNA1 (SS nuclear autoantigen 1)
- SELENOM (selenoprotein M)
- NDUFA2 (NADH:ubiquinone oxidoreductase subunit A2)
- MZT2B (mitotic spindle organizing protein 2B)
- TMEM256 (transmembrane protein 256)
- RPS28 (ribosomal protein S28)
- SCAND1 (SCAN domain containing 1)
- MRPL14 (mitochondrial ribosomal protein L14)
- MYDGF (myeloid derived growth factor)
- TPI1 (triosephosphate isomerase 1)
- MVP (major vault protein)
- GUK1 (guanylate kinase 1)
- UBC (ubiquitin C)
- PSMC3 (proteasome 26S subunit, ATPase 3)
- RPS26 (ribosomal protein S26)
- HSPB1 (heat shock protein family B (small) member 1)
- RPS23 (ribosomal protein S23)
- COX6A1 (cytochrome c oxidase subunit 6A1)
- FIS1 (fission, mitochondrial 1)
- RPS12 (ribosomal protein S12)
- STMN1 (stathmin 1)
- UBL5 (ubiquitin like 5)
- RPL36A-HNRNPH2 (RPL36A-HNRNPH2 readthrough)
- TMA7 (translation machinery associated 7 homolog)
- IFITM3 (interferon induced transmembrane protein 3)
- TUBB (tubulin beta class I)
- SLC25A3 (solute carrier family 25 member 3)
- MZT2A (mitotic spindle organizing protein 2A)

Decreased expression (12):
LRRC37B, RBPJ, RXYLT1, NFKBIA, PMEPA1, TRIM44, MYL6, MEPCE, TLK2, PRRC2B, AFG3L2, EI24
